Organism: Homo sapiens
Source: Enrichr library LINCS L1000 Chem Pert
Set type: genes differentially expressed after treatment with a drug or compound
Resource: https://clue.io/

Up-regulated or higher (53):
- AMIGO2 (adhesion molecule with Ig like domain 2)
- ARID5B (AT-rich interaction domain 5B)
- BTG1 (BTG anti-proliferation factor 1)
- CA12 (carbonic anhydrase 12)
- CDKN1B (cyclin dependent kinase inhibitor 1B)
- CROCCP2 (CROCC pseudogene 2)
- DDX3Y (DEAD-box helicase 3 Y-linked)
- EEF1D (eukaryotic translation elongation factor 1 delta)
- FZD7 (frizzled class receptor 7)
- GABRP (gamma-aminobutyric acid type A receptor subunit pi)
- GADD45A (growth arrest and DNA damage inducible alpha)
- GADD45B (growth arrest and DNA damage inducible beta)
- GCC2 (GRIP and coiled-coil domain containing 2)
- HBP1 (HMG-box transcription factor 1)
- HNRNPD (heterogeneous nuclear ribonucleoprotein D)
- HNRNPDL (heterogeneous nuclear ribonucleoprotein D like)
- IGFBP2 (insulin like growth factor binding protein 2)
- IRS2 (insulin receptor substrate 2)
- JMJD1C (jumonji domain containing 1C)
- KDM3A (lysine demethylase 3A)
- KDM5D (lysine demethylase 5D)
- KIF20A (kinesin family member 20A)
- KLHL21 (kelch like family member 21)
- KRT14 (keratin 14)
- LAMA3 (laminin subunit alpha 3)
- MAOB (monoamine oxidase B)
- MYC (MYC proto-oncogene, bHLH transcription factor)
- MYO6 (myosin VI)
- NEAT1 (nuclear paraspeckle assembly transcript 1)
- NRCAM (neuronal cell adhesion molecule)
- PAPSS2 (3'-phosphoadenosine 5'-phosphosulfate synthase 2)
- PDGFRA (platelet derived growth factor receptor alpha)
- PIK3C3 (phosphatidylinositol 3-kinase catalytic subunit type 3)
- PILRB (paired immunoglobin like type 2 receptor beta)
- PTCH1 (patched 1)
- PTPN13 (protein tyrosine phosphatase non-receptor type 13)
- RGS1 (regulator of G protein signaling 1)
- RIOK3 (RIO kinase 3)
- RSRP1 (arginine and serine rich protein 1)
- SCYL3 (SCY1 like pseudokinase 3)
- SFRP1 (secreted frizzled related protein 1)
- SORL1 (sortilin related receptor 1)
- SRPX (sushi repeat containing protein X-linked)
- STX1A (syntaxin 1A)
- TAF1D (TATA-box binding protein associated factor, RNA polymerase I subunit D)
- TCN1 (transcobalamin 1)
- TIA1 (TIA1 cytotoxic granule associated RNA binding protein)
- TMPRSS3 (transmembrane serine protease 3)
- TNC (tenascin C)
- WASHC4 (WASH complex subunit 4)
- WEE1 (WEE1 G2 checkpoint kinase)
- ZMYND8 (zinc finger MYND-type containing 8)
- ZNF292 (zinc finger protein 292)

Down-regulated or lower (40):
PPP1R3C BASP1 AQP1 GSTA1 PGAM1 S100P ACOT9 MALL SMCO4 IGKV4-1 CSRP1 EPAS1 HBB SFN PCP4 MAT2A GNAS PALLD CCNE2 CDC25A FEN1 GATA2 NT5DC2 SLC6A14 NKX3-1
GSN DIO1 G3BP1 DDIT4 CHAC1 KRT7 RRS1 CEACAM6 A2M ISG15 KRT81 FABP4 MMP12 NEFH SERPINB3

Gene set: LJP006 LNCAP 3H-torin-1-10
